# BRD-K19540840_saracatinib_A549_24_h_1.11_um

Organism: Homo sapiens
Source: Harmonizome dataset LINCS L1000 CMAP Signatures of Differentially Expressed Genes for Small Molecules
Set type: small molecule perturbation
Association: gene-small molecule associations by differential expression of gene following small molecule perturbation
Measurement: gene expression by L1000 assay

Increased expression (55):
- 1060P11.3
- ADIRF (adipogenesis regulatory factor)
- AGR2 (anterior gradient 2, protein disulphide isomerase family member)
- ANOS1 (anosmin 1)
- AQP3 (aquaporin 3 (Gill blood group))
- CA2 (carbonic anhydrase 2)
- CD36 (CD36 molecule (CD36 blood group))
- CLCA2 (chloride channel accessory 2)
- CPA3 (carboxypeptidase A3)
- DHCR24 (24-dehydrocholesterol reductase)
- DKK3 (dickkopf Wnt signaling pathway inhibitor 3)
- DLK1 (delta like non-canonical Notch ligand 1)
- EGR1 (early growth response 1)
- ESR1 (estrogen receptor 1)
- FDFT1 (farnesyl-diphosphate farnesyltransferase 1)
- FGFR3 (fibroblast growth factor receptor 3)
- FXYD3 (FXYD domain containing ion transport regulator 3)
- GSTA1 (glutathione S-transferase alpha 1)
- HBB (hemoglobin subunit beta)
- HPGD (15-hydroxyprostaglandin dehydrogenase)
- IGKC (immunoglobulin kappa constant)
- IGL (immunoglobulin lambda locus)
- IGLL3P (immunoglobulin lambda like polypeptide 3, pseudogene)
- JCHAIN (joining chain of multimeric IgA and IgM)
- KCNJ2 (potassium inwardly rectifying channel subfamily J member 2)
- KRT13 (keratin 13)
- KRT15 (keratin 15)
- KRT19 (keratin 19)
- KRT5 (keratin 5)
- LPL (lipoprotein lipase)
- LTF (lactotransferrin)
- LY6E (lymphocyte antigen 6 family member E)
- NDNF (neuron derived neurotrophic factor)
- NELL2 (neural EGFL like 2)
- NPY1R (neuropeptide Y receptor Y1)
- PENK (proenkephalin)
- PGD (phosphogluconate dehydrogenase)
- PSD3 (pleckstrin and Sec7 domain containing 3)
- PTN (pleiotrophin)
- S100A8 (S100 calcium binding protein A8)
- S100A9 (S100 calcium binding protein A9)
- SCD (stearoyl-CoA desaturase)
- SCGB2A2 (secretoglobin family 2A member 2)
- SCUBE2 (signal peptide, CUB domain and EGF like domain containing 2)
- SERPINA3 (serpin family A member 3)
- ST6GALNAC2 (ST6 N-acetylgalactosaminide alpha-2,6-sialyltransferase 2)
- SULT1A1 (sulfotransferase family 1A member 1)
- TBC1D9 (TBC1 domain family member 9)
- TNFSF10 (TNF superfamily member 10)
- TPD52L1 (TPD52 like 1)
- TPSAB1 (tryptase alpha/beta 1)
- TPSB2 (tryptase beta 2)
- TRD (T cell receptor delta locus)
- VDAC1 (voltage dependent anion channel 1)
- WNT5A (Wnt family member 5A)

Decreased expression (14):
COL1A1 COL4A2 EPHB2 GFPT2 HSPA2 ID2 KYNU PTPRF SERPINE1 SH3BP4 SPATS2L SYNJ2 TNFRSF21 VAT1
